Organism: Rattus norvegicus
Source: Enrichr library TG GATES 2020 (part 2 of 2)
Set type: genes differentially expressed in rat or human cells and tissues after a compound
Resource: https://toxico.nibiohn.go.jp/english/

Genes, continued:
Zcchc7, Rcn1, Rmnd1, Hmmr, Utp4, Zyx, Ccdc120, Dlgap4, Stat3, Hars1, Gja4, Rnf115, Trub1, Slc17a2, Ugp2, Slc33a1, Rufy1, Tor1aip1, Chd1, Hpse, IQSCHFP, Ndufs1, Nsdhl, Ssr3, Slco2a1,
Sri, Msh3, Tcp11l1, Rrp7a, Lyrm2, PGAME1, Rab31, Pelo, Simc1, Actg1, Ap1ar, Ipo4, Cdv3, Vcl, Ddi2, Atp2c1, Csrp2, Kdsr, Hrk, Chmp1b, Cipc, Crlf3, Tmem68, Jak2, Slc19a2,
Dck, Lgmn, Cd320, Ino80d, Maged2, Pdk1, Ftcd, Hmcn1, Hmbs, Leprot, Zftraf1, Invs, Gas2, Hycc2, Fam98a, Sec61a1, Tmem222, Mcf2l, Slc6a4, Taf5, Pkp3, RT1-M3-1, Dnajc22, Eci1, Paqr9,
Sec16b, Smg5, LOC100912202, Dync1h1, Fam204a, Rfx3, Cpt1b, Atp7b, Hsf1, Maob, Rnf151, Ube4b, Gpr15lg, Pdcd11, Slc44a4, Atp11a, Fiz1, Tln1, Mrpl39, Kdm1a, Snapc1, Tiparp, Cgnl1, Tyw3, Ypel5,
Nrp1, Psma7, Acsl1, Nnt, Edem1, Pde3b, Eci2, Ppt1, Rab27a, Asgr1, Eif2b3, Pigv, Selenoh, Prmt7, Hsp90ab1, Cbarp, Cdc42se1, Arb2a, Epb41, Plk4, Ptpn4, Atrn, Kpna4, Timm22, Jpt1,
Esf1, Wapl, Fip1l1, Eif5b, Asf1a, Nup54, Atrnl1, Dnajb9, Cast, Aamdc, Eif2s2, Rassf7, Pcsk6, Cptp, Clasp1, Rtn4rl2, Dpp8, Arl8a, Naa12, Cldn14, Glod4, Mgll, MFAP1B, L2hgdh, Rtp3,
Ganc, Slc38a10, Ano9, Lrrc51, Med11, Mettl6, Syncrip, Ube2e1, Sub1, Coro7, Podxl, Adamtsl4, Fbxl12, Fasn, Ppp2r5e, Piezo1, Nek4, Eomes, Mettl15, Nsfl1c, Aldh9a1, LOC102554695, Emp1, Zscan21, Arvcf,
Spin4, Bclaf1, Trafd1, Rbm15b, Uckl1, Sh3bp5, Ago1, Rnf103, Nfia, C1h9orf40, Sprr1a, Siva1, Cracdl, Eif6, Xylt2, Mdn1, Krr1, Prodh1, Zbtb4, Atg14, Bcl2l2, Fbxo34, Gulo, Tbrg4, Ehd3,
Slc35f5, Recql5, Irs2, Fgfr2, Cpsf6, Chfr, Ssbp1, Zmym1, Hnrnph1, Tyw1, Luzp1, Rhbdd1, Ift140, Wsb1, Slc22a23, Mttp, Pgap3, Ubtf, Pigh, Ca5a, Tpcn1, Abl2, Gls2, Ggcx, Polr3g,
Slc10a1, Vezf1, Tprn, Acaca, Coq9, Nfya, LOC100911038, Snx14, Timcc, Akr1d1, Txndc16, Tmem37, Jmjd1c, Rab23, B4galt1, Tfrc, Ddx54, Abhd4, Arhgap17, Eva1a, Morc2, Lnpk, Erlin2, Fahd1, Arhgef28,
Slc35e3, Amt, Nr4a2, Atg13, Mrpl18, Atf6b, Tmem218, Nfix, Tubb2a, Abhd10, Hapstr1, Lonp2, Ska1, Abcc3, Ak4, Ugdh, Nasp, Pcgf5, Rbm47, Cxcl12, E2f4, Smg7, Slc25a12, A1cf, Cdk5rap3,
Lrrc41, Pbdc1, Limd1, Tsc22d3, Agrn, Vcpip1, Mettl16, Tagln2, Neil1, Arpp19, Mast2, Bbs5, Pon2, Hykk, Tbc1d1, Fbxo11, Prorsd1, Immp1l, Slc6a9, Snx18, Ccdc97, Timm8a1, Diablo, Ttc1, Adh1-ps1,
Dtx2, Gdf11, Clcn6, Ccna2, Heca, Idua, Hspa13, Slc39a3, Tra2a, Nrbp2, Zhx1, Zfp280d, Fam120b, Fmc1, Dclre1b, Lig3, Slc2a8, Pafah1b1, Ints2, Nek6, Fadd, Scaf8, Cldn3, Rnd3, Slc25a37,
Tsen15, Tbc1d8b, Sebox, Map3k12, Fkbp1a, Cdca8, LOC100910286, Sox17, Trip10, Trmt6, Gimap5, Pmm1, Tmem126a, Fto, Cby1, Nt5e, Tars3, Acbd5, Lrrc28, Zfp878, Ppara, Fbrsl1, Sdcbp, Leo1, Gcgr,
Pcdh18, Dock7, Smn1, Snx16, Rela, Nmral1, Frk, Mier3, Gatad2a, Nicn1, Rbm5, Srfbp1, F2rl1, Ift122, Lhpp, Ppp2r2d, Tfap4, Tomm20, Sdr42e1, Senp6, Prkra, Ttc7a, Plxnb2, Lin54, Cct5,
Tnfrsf21, Nudt9, Atp2a2, Osbpl1a, Mindy3, Med6, Nle1, Apoa5, C5h1orf50, Zbtb1, Jun, Wnk1, Rbbp7, Frmd6, B4galnt1, Fn3k, Rangap1, Cpox, Rai14, Fosl1, Ypel3, Tpst1, Ak2, Vamp4, Prkd3,
Gpr107, Hes6, Slc16a7, Vipr1, Tm4sf4, Cdkl4, Ablim3, Uros, Aldh6a1, Ttc36, Sphk1, Dusp8, Fancl, Rbms3, Riok3, Zfp703, Acot2, Wwtr1, Tubb6, Tk2, Nmnat3, Dcxr, Bdp1, Prkrip1, Dstl1,
Elovl6, Mbnl1, Atg4b, Wipi2, Sdcbp2, St6galnac4, Herpud1, Col6a3, Kxd1, Bmp6, Vps16, Cryzl1, Samd9l2, Echdc2, Ppat, Trappc9, Nit2, Cpsf7, Rock2, Exosc5, Vcf1, Nob1, Specc1, Niban1, Fam171b,
Dnajc30, Sox6, Ddx6, Emc9, Cavin3, Tmem127, Guk1, Dab1, Arih2, Pafah1b2, Cttnbp2nl, Mat2a, Sema6a, Mrto4, Kptn, Cep104, Rpe, Inip, Sclt1, Trit1, Rasl11b, Rxrg, Arfgef2, Sox7, Uba2,
Mmd2, Sac3d1, Ap3s2, Pbxip1, Cyfip2, Snrpa1, Iftap, Ints4, Dlg3, Grwd1, Sbk1, Sptbn2, Vamp5, Mbnl3, Zfp593, Qprt, Dhrs3, Mtfmt, Hsd17b4, Ide, Cdo1, Dis3l2, Klhdc7a, Veph1, Nxt2,
Pagr1, E2f5, Fam53c, Plpp3, Cdh2, Fbxo32, Afp, Csnk1d, Pm20d1, Setd4, Eif4e3, Rcn2, Dennd5a, Ddx60, Hspbap1, Tmlhe, Rnpc3, Ufl1, Txndc11, Il6r, Odr4, Ccno, Kiaa0232, Marcks, Snx9,
Impdh2, GM6851, Yif1a, Ap3m1, Tcof1, Paip2, Ppm1k, Shf, Copb2, Ppp2r5a, Ldb2, Dnajb4, Anapc16, Zcchc24, Per3, Fbxo46, Trmt10a, Rab35, Slc13a2, Mmgt2, Uba6, Krt87, Gadd45gip1, Asxl1, Rab17,
Me1, Map3k20, Xrcc1, Prelp, Sel1l, Accs, Fbxl14, Nlrx1, Cdkl5, Ppl, Ntpcr, Ppa2, Ldlr, Ercc5, Exosc1, Taf4b, Prkaca, Lmo7, Srbd1, Lgsn, Npat, C2h4orf46, Abhd2, Apbb2, Bzw2,
Albfm1, Fem1c, Lactb, Psmc4, Acat2, Scfd2, Aida, Ppp3r1, Fev, Cfl2, Adprm, Gss, Ngdn, Sf1, Mis18a, Cuedc2, Kdm6b, Atg101, Pfkl, Prkab1, Noc2l, Cideb, Cyp4b1, Zfp426, Yars1,
Rad23a, Spon2, Aloxe3, Tut4, Slc30a10, Prim2, LOC120102855, Alg14, Ulk1, Kcnh1, Ccndbp1, Akap8, Pecr, Rcl1, Rtl6, Agpat4, Psmd5, Atp2b1, Commd7, Nr1i2, Lamtor2, Slc2a1, Manf, Cyp26b1, Hspb8,
Bcas3, Pik3r1, Zfhx4, Map3k6, Supt20h, Mmp15, Slc25a32, Card10, Kansl2, Rnf19a, Ilf2, Tm9sf3, Cnnm2, Txnl4b, Hspa4l, Hagh, Tyk2, Gamt, Asl, Gpc4, Msi2, Cep250, Zfp672, Josd1, Manea,
Casp3, Clec14a, Ap1b1, Myl12a, C1galt1c1, Atp8a1, Tmem86a, Cdadc1, Tcp11l2, Ifgga2l1, LOC100911534, Abhd6, Sin3a, Ulk2, Pals2, Snrnp25, Smarca4, Zfp654, Plcb3, Kat7, Lbp, Ehhadh, Gpatch11, Csrnp1, Gfm1, Tyrobp,
GM50478, LOC102549726, Irak1bp1, Eva1c, Wasf1, Zfp414, Uck1, Enoph1, Cds2, Pus1, Csnk1a1, RGD1308143, Fdps, RT1-CE5, Dnajc4, Rapgef1, Vim, Spcs2, Swi5, Fam168a, Eif1ad, Ppp2r2b, Vegfc, Hectd2, Fam110b,
Phc2, Etl4, Purb, Phax, Fndc3a, Zfyve27, Prpf38a, Amotl1, Dedd2, Ddb2, Naa10, Zfp267, Igtp, Prr14l, Orc6, Agl, Ecpas, Cst3, Ptprf, Akr7a3, Vps33a, Slc4a1, Htatip2, Tcf7, Ube2l6,
Anxa4, Fnip1, Ranbp2, Trpt1, Gtf2h4, Ckb, Kalrn, Csgalnact2, Krt79, Slco3a1, Ssbp3, Cenpq, Utp15, Gatb, Mrps2, Ppp1r18, Sack1d, Gpr68, Zfp592, Galt, Clip2, Magix, Meis2, Kat5, Mcm7,
Orc2, Tmem41b, Camsap2, Alkbh4, Gpr155, Fabp2, Zfp958l1, Dab2, Xiap, Snap29, Cyb5r3, Dcp1b, Psmd9, Ano6, Exoc6, Mfsd2a, Sphk2, Arpin, Fermt3, Twf1, Slc25a42, Pno1, Aqp5, AKR7A5, Cebpd,
Crot, Tyms, Spast, Wdr43, Lsm10, Parp9, Cyth3, Mxd4, Nop14, Prss23, Ccl9, Rpp14, Tmem107, Khdrbs3, Isoc1, Trim33, Acsf2, Kctd10, Mlh1, Mex3d, Cmtm8, Fam107b, Utp14a, Cd99l2, Mnd1,
Sgf29, Mta1, Mrpl49, Hspa5, Pdlim2, Cklf, Ly86, Tox4, Vnn1, Borcs7, Wnt2, Coro1c, Rap2c, Ube2b, Ahsa1, Fez2, Fmr1, Anapc11, Nup153, Icmt, Plxna2, Ranbp17, Clec7a, Trappc14, Srsf11,
Mcee, Phf13, Cwc25, Polr2j, Mphosph6, Taf12, Acss3, Inpp5b, St6gal1, Coq10a, Pstpip1, Zfp384, Nol6, Kyat1, Hao1, Plaur, Ube2t, RT1-S3, Cnbp, Ints11, Cgn, Cdk2, Zer1, Ap4s1, Ccdc92,
Bmal1, Micu2, Nsd1, Bmyc, Sh2d4a, Tmem43, Dipk2a, Poteml2, LOC102554026, Atp1b1, Lpar6, Cdc25a, Cyp27a1, Ccnd1, Cdc26, Hnrnpll, Sh3glb2, Foxa1, Med15, Msmo1, Tnrc6a, Bola1, Arhgap24, CD244A, Relch,
Fam193a, Tatdn2, Paqr7, Rhobtb3, Polr3d, E2f2, Dcaf11, St7l, Rad18, Hsph1, Taok3, Taf4, Klrg1, Ythdf1, Acd, Cav2, Cks2, Ipo7, Nudt16l1, Tkt, Agtr1a, Rab34, Sh3gl3, Wdr48, Slc3a1,
Ctc1, Mdm4, Clec4a1, Ramp1, Ccdc91, Unc5cl, Zswim6, Sdhaf2, Daxx, Rbm33, Wfdc3, Rars1, Fkbp11, Narf, Pgcka1, Thoc3, Sart3, Polr1c, Capn1, Trib1, Ptgr1, Dusp14, Llgl2, Baz1a, Abt1,
Psmd14, Phlda3, LOC100911806, Nadk, IRGM1, Mat1a, Minpp1, Cth, Grb14, Irgm2, Adap2, Nans, Inpp5f, Zc3hc1, Grk5, Slc35a1, Adpgk, Nr1h4, Esam, Il36b, Prc1, Smc1a, Rcor1, Snx10, Creb3,
Fam117b, Polg2, Zc3h13, C7h19orf25, Pfdn4, Aifm1, Ticam1, Polr1b, Rpa2, Lrsam1, Slc6a12, Mbtd1, Dtx3l, Hsf2, Acad8, Fzd4, Cfap36, Hdc, Rapgef5, Akr1b15, Rab3a, SUPT6, Capza1, Cpne3, Letm1, Scrn3,
Bcl2l1, Shank2, Bco1, Epas1, Irx1, Kctd6, Med4, Zfand5, Prob1, Tspan12, Mkks, Tbc1d19, Wdr12, Rdx, Pnp, Tbcc, Fgfr1op2, Hnf4a, Bex3, Acy3, Myadm, Nmd3, Nipsnap1, Rab5a, Terf2ip,
Trhde, Hip1r, Abcb8, Mybl1, Onecut1, Tmem143, Me2, Vps41, Tifab, Smpdl3b, Gpn2, Ppih, Hddc3, Tor1aip2, Gmps, Nisch, Hddc2, Smim24, Mrpl4, Map3k4, Kpna3, Pa2g4, Rpl7l1, Jarid2, Usp15,
Slc16a12, Dennd10, Ube2i-ps4, Pfn2, Cd82, Tasor2, Enc1, Mrpl47, Gdf15, Fabp5, Epb41l5, Dact2, Dipk1a, Slc30a1, Lap3, Mybbp1a, Dll1, Psmd3, Coa5, Ephb6, Chpf2, Appl1, Pop5, Foxn3, Nudt22,
Upp1, Daam1, Tnfrsf1a, Emc8, Maf1, Kif3c, Rps6ka3, Fdft1, Gphn, Eif2ak3, Snx17, Fubp1, Ppm1d, Utp3, Cystm1, Art3, Snrpd1, Epg5, Desi2, Map1b, Atpaf1, Pmepa1, Col4a1, Tesk1, Ufsp2,
Ilf3, Mvk, Vhl, Gfpt2, Cog4, Ripk3, Mpeg1, Tcf20, Lig4, Psat1, Nop16, Ssh3, Usb1, Lrrfip1, Manba, Wdr24, Uri1, Cars1, Nos3, Snapc4, Cnpy2, Creld2, Zfand2a, Psph, Mapkap1,
Slc38a9, Irf2bp2, Bend3, H2ax, Optn, Tcerg1, Ankh, Bdh2, Fundc1, Poll, Sc5d, Wdr44, Sf3a2, Sds, Bdh1, Creg1, Stk40, Noa1, Poldip2, G3bp2, Lhfpl2, Srsf5, Rbks, Adgrl1, Spg21,
Smim8, Arid5b, Dgka, Uhrf2, Usp14, Xpo7, Fgfr4, Acp2, Dnase1l3, Asap2, Adgrg6, Scmh1, Eif5a, Dram2, Rerg, Ninj1, Dusp2, Rnpepl1, Lage3, Trim5, Fmo3, Id3, Mapkapk2, Cped1, Mtmr7,
Stx8, Rb1cc1, Gucy2c, Snx15, Smg8, Esd, LOC102554796, Smco4, Gpnmb, Ifngr1, Tuba4a, Tmem67, Aqp11, Arhgap18, Phf14, Dolk, Sowahc, Pkp4, Rabgap1, C18h5orf63, Prune1, Kat2a, Tcea3, Slf2, Pnrc1,
Dnaaf5, Epha3, Coq3, Tulp1, Rnf8, Nfx1, Ccdc174, Acvr1, Rchy1, Arhgef12, Dnajc19, Pgs1, LOC102546784, Cog5, Gmfb, Cdk5, Nrp2, RGD1559600, Trib3, Usp27x, Tbl3, Ociad2, Gpr180, Wdr82, Opn3,
Pycr3, Sumf2, Rab30, Scarb2, Pink1, Mapre1, Nrf1, Mcub, Mink1, Adh4, Btbd10, Bad, Prkab2, Ube2k, Sfxn5, Otud7b, Fosb, Xbp1, Dstyk, Nup62, Kcnj14, Churc1, Glyat, Eapp, Btc,
Mto1, Cbll1, Rnls, Ptpn12, Zfp609, Gabarapl1, Abcc9, Prelid2, Chst12, Hmgcs1, Timm44, Etnk2, Abcb1a, Slc39a14, Nopchap1, Mdm2, Heatr1, Vamp8, Pak1ip1, Abcc6, Poc1b, Extl1, Bkgd, Sec31a, Ctsc,
Maged1, Lyar, Pak2, Phldb3, Ddx31, Lrp12, Calcrl, Atxn3, Cfap184, Slc1a4, Krt18, Gucd1, Rybp, Rangrf, Tdo2, Armcx2, Zswim7, Zfp574, Grb2, Naa25, Slk, Gtf3c4, Cmas, Siae, Faf2,
Eepd1, Ubr3, Fbxo5, Fahd2a, Timm9, Itpkc, Btd, Zfp386, H2al2l, Tnfsf12, Zfp704, Myo6, Nfib, Nrarp, Gtf2a1, Skil, Map3k3, Rint1, Tars2, Dhfr, Rnf26, Lss, Tgs1, Cers5, Ercc4,
Cct6a, Pls1, Ccpg1, Keap1, Ercc6l2, Akr1c3, Gpbp1, Dnpep, Crebrf, Tbcd, Stag2, Kat2b, Abca8a, Usp2, Hdip1, Jund, Ppp1r2, Srek1, Lynx1, C8a, Smim19, Surf4, Rbl2, Unc119b, Lats2,
Mettl5, Focad, Kti12, Dhtkd1, Dpy19l4, Nsun5, Lman2, Slc22a8, Cyb561d1, Rbm15, Bri3, Socs3, Evi5, Tbccd1, Ttpa, Fmo1, Prmt5, Pnn, Pdk4, Ythdc1, Fbxo21, Afg1l, Cd63, Lgals3, Nmrk1,
Sigirr, Cct8, Dars2, Ptrh1, Ltv1, Hmgcs2, Foxh1, Fam222a, Atf4, Ubap1, Tmem50b, Shc4, Acot13, Mphosph10, Det1, Trpm7, Ggnbp2, Gbp2, Meox2, Lysmd1, Gpt2, Brd1, Slc9a6, Gpatch8, Etv6,
Gpx7, Tsr1, Slfn3, Hps1, Dhx37, Fxyd5, Mon2, Slc16a1, Rab21, C4h2orf68, Rnf34, Lima1, Rasip1, Tomm70, Igip, Ntmt1, Rtn4, Fads2, Akap9, Mars1, Gne, Sack1h, Adck5, Gstt2, Tppp,
Pomk, Ptdss2, Prr3, Csrp1, Ptrh2, Tmem268, Kbtbd2, Kifc1, Akt1s1, Dot1l, Rnf4, Klhl9, Mapkapk5, Drgx, IFI211, Agpat2, Rhoc, Rab8b, Fam110a, Ankrd13c, Amigo2, Nxt1, Edem2, Tbc1d9b, Ndrg1,
Rpia, Serp1, Dpf2, Rnf146, Naa40, Osbp, Asph, Vma22, Ackr3, Prpf4, Pcmt1, Neto2, Samd8, NAT8F6, Pcgf3, Lasp1, Setd5, Nxf1, Dym, Zbtb21, Umps, Actmap, Ppme1, Lztr1, Zrsr2-ps1,
Exo5, Kdelr2, Kcmf1, Magt1, Rrp12, Ttc3, Nucb2, Tmem185b, Btbd9, Mvd, Alkbh5, Rab6a, Pex7, Sult1c2a, Exosc3, Il6st, Smim3, Txlng, Fgf1, Rnaseh2a, Erbb3, Chchd1, Mdh1, Asb5, Blzf1,
Degs1, Xrcc5, Slc10a3, Tmem184b, Helq, Rasl10a, Hnf1b, Skic2, Nploc4, Tmbim7, Per2, Rbm7, Pdcd6, Toe1, Mrps28, Myct1, Rbm34, Slc18a1, Pdlim1, Mtfr1l, Ubtd2, Slc25a48, Rcan2, Aarsd1, Cetn2,
Kpna6, Fam114a1, Zmynd19, Depdc5, Pank2, Tradd, Zbtb7a, Bhlhe41, Tti1, Adam6, Gpr37, Rpf2, Suco, Appbp2, Sec13, Islr, Tgif1, Dpp4, Nat8, Zfp772, Morc3, Scly, Pbrm1, Drosha, Ythdf2,
Ikzf5, Cyp39a1, Taok1, Shpk, Ddx52, Rhbdf2, Vps37a, Rbm28, Spa17, Gstcd, Lactb2, Pik3c2g, Gemin5, Cyb5r4, C2cd5, Rala, Carhsp1, Oxr1, Ssbp2, Aqp8, C1rl, Abhd15, Utp20, Rb1, Bmp5,
Lrp2, Abcg5, C1h10orf88, Hacl1, Fam167b, Tmem53, Gck, Ufd1, Ifih1, Ptpn1, Abhd13, Fbxo38, Ccser2, Parp16, Egr1, Phf3, Adnp, Gcdh, Sephs1, Steap3, Kmt5a, Xpnpep2, Adnp2, Shkbp1, Copg2,
C18h18orf54, Tfip11, Ttbk2, Fastk, Plgrkt, Tlnrd1, Aimp2, Slc13a3, Pnkd, Ccnf, Slc25a10, Tmem63a, Cryl1, Rrp9, Pinx1, Nudt12, Mx2, Zxdc, LOC100909675, Chmp3, Il13ra2, Rsrc1, Phgdh, Ube2q2, Itgb1,
Aadac, Mppe1, Gabpb1, Aco1, Blcap, Rab5if, Spink1, Iws1, Fbp1, Cdkn1a, Sbno2, Rrm1, Crebzf, Wwc1, LOC102552284, Mafb, Wdr26, Pex5, Bclaf3, Xk, Nabp1, Pmp22, Tec, Itpr2, Gzma,
Nectin2, C1h19orf48, Snx19, Prkaa1, Sgo1, Rbm19, Gse1, Mbd1, Klhl2, Ttc38, Fnta, Pfas, Ncoa5, Gadl1, Lmnb2, Cry1, Zfp729, LOC100911506, Mpdz, Pdzd8, Polr1e, Mmp16, Arhgef26, Ikbip, Cdk12, Adamts7,
Mrpl11, Chchd7, Aff1, Golm1, Furin, Dnajc21, Scoc, C4bpa, Sowahb, Numb, Polr3e, Ube2g1, Pold2, Tp53inp1, Suds3, Dimt1, Rnf213, Nmt1, Hpcal1, PRSS43, Pip5k1a, Stard4, Smim1, Cirsr, Fam43a,
LOC102546432, Rnf121, Gtpbp2, Uimc1, Oxld1, Bmp2k, Adamts4, Atg12, Slco1a1, Kank2, Plekha6, Tmed3, Ctnnal1, Bckdha, Hspa1a, LOC102557498, Fam91a1, Rabgef1, Slc25a13, Trak2, Oser1, Itsn1, Zbtb10, Lyplal1, Nrg1,
Slco2b1, Zdhhc23, Slc6a8, Slc1a5, Ascl3, Akap1, Sdc4, Mri1, Gsr, Naa16, Prkx, St13, Lenep, Mrpl57, Repin1, Gopc, DENN2B, Fitm2, Larp1, Emilin2, Lrrc47, Chn2, Ipo11, Ino80b, Ttc27,
Ndufv2, Coasy, Ncdn, Fyb1, Slc6a6, Pstk, Rnf138, Itgav, Man1a1, Sardh, Osgin1, Ier5, Hacd3, Necab2, Zbtb38, Sepsecs, Akap7, Slc44a1, Angpt2, Wdr13, Enpp2, Nfe2l2, Tmem263, Nup58, Scaper,
Cbr4, Ncbp3, Zfp771, Bag3, Eif2b1, Cdk7, Cct4, Trex1, Mideas, Ogt, Oxnad1, Znrf1, Idh3g, Prkdc, Dgcr8, Nudt14, Zfp770, Col18a1, Socs7, Ptrhd1, Tmem126b, Utp6, Ctss, Atp6v0e2, P4ha1,
Vegfa, Cd68, GM7935, Stim2, Tmem214, Bphl, Rnd1, Flna, Ier3, Lto1, Abtb1, Atg9a, Pcp4l1, Arhgap11a, Dcaf8, Zfp455l1, Tmem164, Arid2, Mios, Txn1, Trim14, Trim35, Btaf1, Spart, Slc37a4,
Zfp874b, Topbp1, Foxp1, Lypla1, Kcnk5, Ncbp1, Srgap2, Ccng1, Hs2st1, Pum2, C11h21orf91, Rrp1, Zup1, Cltb, Slc66a1, Tmed4, Smyd5, Nubpl, Pkdcc, Pank3, Gde1, Gsdmd, Dhx30, Cant1, Vldlr,
Gdap2, Myorg, Urgcp, Trip6, MINUTE, Slc20a1, Slc37a1, Zfp143, Serpinb6b, Fzd3, Otud4, Cul4b, Snx27, Hgh1, Map2k6, Uspl1, Akr1e2, Apool, Smarca2, Abcf1, Zfp180, Hao2, Lancl1, Sorl1, Tlk2,
Psma1, Naa60, Clic4, Grhpr, Ptgr3, Zfp207, Igfbp4, Psmb3, Ap3b1, Ripk2, Phf19, Ttc17, Mafg, Kras, Rbm14, Dhx38, Sertad2, Cpeb1, Cpt1a, Rnaseh2b, Midn, Atr, Coq8a, Aldh5a1, LOC100912002,
Paxbp1, Hnrnpr, Tril, Plekhf1, Pgm2l1, Cemip, Vars2, Mrpl14, Aimp1, Acvr2a, Cdr2, Slc25a23, Mrpl15, Sec24b, Vasn, Tmem219, Nvl, Azin2, Tnfaip3, Nfrkb, LOC100912031, Htra1, Rbm17, Rab7b, Lysmd4,
Ghitm, Thap12, Gpatch2, Polr2a, Taf1d, Lrp1, Cblc, Decr2, Bbs9, Psmc2, Carm1, Gnl3, Sesn1, Mgam, Bfar, Gpcpd1, Maml1, Ccp110, Slc7a6os, Mettl18, Ncoa7, Fzd1, LOC100910424, Stxbp6, Ano7,
Prkci, Gpr146, Klhl4, Terf2, Nln, Akr1b1, Gmpr2, Sirt5, Samd4b, Cdca5l1, Prox1, Ccnt2, Pbk, Pcyt2, Bicd2, Slc38a3, Pik3r2, Sec11c, Slc29a1, Rbbp6, Prdx6-ps2, Gtf2f1, Exoc3l2, Gcnt2, Hsp90b1,
Hgd, Fgf21, Cyp51, Myo18a, Ccl7, Fam174a, Rasgrp2, DYNLT1A, Xdh, Btbd2, Bcl2l11, Impa1, Ier2, Psmg1, Fabp12, Ppia, CBM2, Cisd3, Bspry, Slc5a3, Rapgef4, Dnm1l, GM20498, Zc3h8, Pcmtd1,
Slc48a1, Cdk18, Homer3, Mospd3, Zdhhc7, Ptbp3, Zfc3h1, Rbm27, Rbms2, Casp8ap2, Slc33a2, Vps72, LOC102549407, Odc1, Aspdh, Nav2, Slc16a6, Clk1, Mex3c, Srd5a3, Ocrl, Cebpb, Naa20, Ctdp1, Nol8,
Gpm6a, Gphra, Shcbp1, Wee1, Copg1, Yy1, Cdc25b, AK3L2-PS, Smim15, Dph5, Pcmtd2, Mthfs, Rab10, Arf2, Cct3, Tmod3, Cpsf1, Palm2akap2, Kctd2, Pde7a, Atp9b, C7h8orf82, Nedd4l, Kifap3, Nol10,
Alcam, Tbl1x, Psmb10, Trim59, H6pd, Unc5b, Cttnbp2, Arhgef10l, Zcchc10, Myzap, Mis12, Ighmbp2, Plekhm2, Phrf1, Clpb, N4bp1, U2af1l4, Adprs, Ddah1, Antxr2, Nr4a1, Usp39, Nup93, Arrdc4, Rrp15,
Kdm2a, Reps1, Rab22a, Zdhhc9, Afg2a, Trappc12, C2h4orf33, Tmem11, Rpusd3, Ttc19, Ap5b1, GM14744, Add3, Micall1, Cactin, Tpgs1, Cdk10, Mast4, Dync1li1, Atp6v1g1, Bcl11b, Nacc2, Pcnx1, Tdrd3, Lman1,
Yars2, Fbxo45, Vps13b, Ube2c, Aktip, Usp36, Pcsk9, Phldb2, Top1, Aff4, Snd1, Slc39a7, Mark2, Dhcr7, Lims1, Crybg3, Rnmt, Cyp1a1, Taf1c, Ccdc186, Pla2g2a, Ddx59, Brd4, Ubqln1, Omd,
Ogdh, Cstf1, Neurl3, Lysmd2, Phf20l1, Ldah, Gfra3

Gene set: 9hr phorone
